YY2
Homo sapiens, Harmonizome dataset CM4AI KOLF21J CRISPRi Gene Perturbation Atlas

YY2 transcription factor. The protein encoded by this gene is a transcription factor that includes several Kruppel-like zinc fingers in its C-terminal region. It possesses both activation and repression domains, and it can therefore have both positive and negative effects on the transcription of target genes. This gene has an intronless coding region, and it appears to have arisen by retrotransposition of the related YY1 transcription factor gene, which is located on chromosome 14. [provided by RefSeq, May 2010] (NCBI Entrez Gene Database, 404281)

Set type: gene perturbation
Association: gene-gene perturbation associations by differential expression of gene A following perturbation of gene B
Measurement: gene expression by RNA-seq

Increased expression (238):
ENTHD1 GJB3 KCNJ4 PAX9 PAX6 CACNA1F CSMD3 GFAP ASB12 TUBB8 C19orf67 ELSPBP1 PERM1 NXPH3 DNASE1L3 DNASE1L2 PCDHB6 SLC35G5 GPR151 HES7 PGBDF NCF4 PCDHGB3 MYOM3 GIMAP2
SFTPD TMC3 SP6 HMX3 NMUR2 PRDM1 HES2 SLC10A4 FGF3 PCDHGA11 MEIG1 TRPC5OS ATOH1 TPSD1 F7 RPL3L TDRD9 GMFG CPB1 IVD WNT8B OXT B3GNT6 CD3E LHFPL7
SPRR2A TMPRSS6 NEURL3 TRIM31 GC HTR3D OR7D2 DDTL FMR1NB C7orf57 STMN4 BMP10 MEIOSIN H2AC18 LORICRIN DEPP1 MYOCOS GGTA1 STING1 ROPN1L LTB4R2 PNLIPRP1 TACR2 GJD2 MYOC
PLEK2 FFAR2 SYCP2 TMEM212 FAM187B RNF17 ARID3C CARD18 NPAP1 SLC26A4 ACOT1 PTPRH NHLRC1 HAPLN2 C1orf162 TMCO2 OR2AT4 CATSPER3 GOLGA6L4 NXPE1 TEX101 TUBA3D RPS15A PSD2 ACSM1
UGT2B15 CAMK2B WFDC6 NPFFR1 CPA2 ODF1 ENTPD8 TTC9B GLOD5 MR1 ARHGAP20 SLFN12L PRSS56 TCF21 KPNA7 BMX ISL2 GFI1B MYF5 OR2L3 TEKT5 SERPINB8 IL26 HLA-DMB GJB6
CCNA1 EVI2A GOLGA8Q MZB1 SERPINB5 CYP2D6 MOG HLA-DQA1 CCDC154 VSTM1 SLC4A1 ARL13A VAV1 SLC38A3 HSD11B1 CFH NUTM2D LAMP5 SLCO1C1 ASCL5 TGM2 SLC34A1 LRRC74B GHRH APOA1
APOA5 NNMT NEUROD2 NPC1L1 OR56B4 CD34 POU3F2 EPO PIK3C2G PPEF2 SLX1B GRAPL GH1 ATP5MGL SPMIP8 TSLP USP50 MMGT1 C1QBP STXBP6 ERBB3 ZNF24 TPM1 RBM4B APOBEC3D
PSD3 ELP6 CYTH1 DPPA5 SLC30A6 PSMB1 IGFBP2 ZNF280D C7orf78 OST4 TAC3 ABCB8 SEL1L RASGRP2 SPC25 PIK3CD EBF1 LOC124902436 ANKRD42-DT TM4SF19 CTXN1 IL23A SV2B FBXO11 EEF1A1
EXOSC5 ALOXE3 RPL36 SNRPD2 TMEM213 SGIP1 FAM161B GPR155 ACSBG1 NAGPA CCDC178 GNAT2 CDK4 TOMM7 CPT1B C14orf132 TMEM87A MAGEA4 AURKAIP1 RDH12 RPL4 CLDN11 VPS26B DNAJC3 BRD2
EPHB6 FANCG SPTBN2 TARBP2 KLHL20 PARL POLE2 TOR2A DOK4 ENTREP3 DNAH6 ABCB7 SLC25A17

Decreased expression (123):
ZNF276 ARFRP1 ADRA1A C5AR1 CCDC121 FBXL12 SAXO4 RAB36 GNAZ ERAS PMP22 SLC8A3 SLITRK3 RGS11 BATF2 PROZ CTF1 ZNF703 PIRT CRB1 BRICD5 CLIP4 RUNX3 PSTPIP1 GDF6
IL33 AIFM3 TNR GFY ABLIM3 MAP3K4-AS1 ERICH6B IP6K3 SLC17A8 B4GALNT1 CA7 EPHA10 BTNL8 ARMH2 CIMIP2C SLFN12 ZSCAN16 PCMT1 XIRP2 MMRN2 ACOT9 BCL2L13 SOX10 AFF4 ADAM33
KLHL17 TUSC1 KCNK10 TNXB PRTG XKR7 ANKEF1 GAREM2 NFKBIB ARHGEF3 ASPN ZFP91 SH3GLB2 CNKSR3 SMARCD2 DYNC1I2 FBXW10B CATSPERE KCNIP4 VAT1 CCDC91 SFSWAP CEP83 FAM110D ZNF324B
RAD21L1 CIMAP3 SPDYE2 PCDHGC3 SCARA5 KCNH7 PROCA1 NCAM1 EXT2 EEPD1 NT5M IFT140 ARFIP1 ADAMTS19 CCBE1 BANK1 ANGPTL4 RAPSN BMP2 ZCCHC9 SHKBP1 LRRC69 TMT1B RASSF6 GPR87
STAB2 SMARCA4 MTCL1 KMT2A GIPC2 IARS1 DHX38 TSEN2 RPS6KC1 AEBP2 ARIH2 GALNT14 SIRT1 CDYL2 KHDC1 LYSMD2 PTBP1 LPCAT1 GRK5 RAB2B NEO1 JMJD1C CERS1
